Glutamatergic Neuron Gene Module M10 From Cerebral Cortex PMID18849986
Mus musculus, Enrichr library HDSigDB Mouse 2021

Study: PMID:18849986
Set type: gene signatures collected for Huntington's disease research
Resource: https://www.hdinhd.org/

Genes (455):
Tmem38b, Gale, Fam32a, Arhgdia, Sgsm2, Rad23a, Kdm6a, Ppm1b, Tmem8b, Spry4, Agpat1, Epb41l1, Ly6e, Tsc2, Evi5, Tasor2, Flot2, Minpp1, Ddx41, Bbip1, Mccc1, Coro1a, Pnn, Cabin1, Arf4,
Mea1, Lrp8, Tmem160, Gca, Retreg2, Zeb2, Nop56, Rfc1, Sem1, Iqsec1, Mfn2, Tmem168, Rab21, Doc2a, Degs1l, Srm, Hmgn3, Uba1, Msra, Mbip, Dgka, Lrif1, Rex1bd, Pikfyve, Klhdc3,
Trim3, Nek4, Rusf1, Phf3, Cpd, Mgat4b, Stx1a, Hras, Med23, Dbn1, Tbca, Nsmf, Cntnap1, Septin5, Smarca5, Rps6ka4, Amd1, Rundc3a, Smarcd3, Scamp5, Sec31a, Dlg3, Cx3cl1, Celsr3, Tmem59l,
Zcchc8, Adgrl1, Selenof, Pnpla6, Chd3, Atp6v0c, Pex5, Nsfl1c, Ndufa13, Rnf208, Wbp2, Cltb, Armc6, Pkn2, Mprip, Fxr1, Fkbp8, Tapbp, Tmed7, Rbl2, Fxyd7, Macir, Slit1, Chd5, Usp11,
Dek, Copb1, Nap1l1, Micu2, Scp2, Fubp1, Mlst8, Cdc42bpb, Deaf1, Rpl7, Tmed5, Trmt1, Phyhip, Plppr2, Rybp, Cep170, Rnf187, Fancl, Vamp2, Cetn3, Syt5, Map1s, Furin, Tbc1d15, Prkar1b,
Grin1, Flot1, Kctd3, Git1, Pigf, Rcan1, Ctnnbip1, Hacd2, Tmem41b, Add2, Mapre3, Srsf11, Hcfc1r1, Nipsnap1, Rhbdl1, Iqsec3, Rps6ka5, Isyna1, Ak1, Pef1, Tm2d1, Dhx30, Ncdn, Zbtb7a, Atg9a,
Nucb1, Saxo6, Rhot2, Atg9b, Cdk5, Clk4, Pak2, Senp6, Arf3, Cdk10, Kat6b, Cdk16, Psd, Mark3, Cyp46a1, Men1, Gpm6a, Cep57, Ppme1, Csgalnact2, Nol9, Syn2, Prpf4b, Rab11fip3, Dmtf1,
Dpagt1, Atp6v0a1, Hgs, Pgbd5, Sar1b, Vipr1, Sptssa, Dmtn, Cacna1a, Isoc1, Arrb2, Trim2, Dock9, Ddx5, Fndc4, Ubtf, Dimt1, Spock2, Scn3b, Rab3a, Gtf3c1, Psme3, Cacng3, Ap1s1, Sap30,
Zfx, Nnat, Dph1, Higd1a, Cacnb1, Kcnab2, Riox2, Nrsn2, Ovca2, Haus3, Clip3, Calm3, Cep170b, Hnrnpr, Polr2a, Rock1, Serbp1, Pank3, Rabac1, Lzts1, Arglu1, Pex2, Eef1a2, Sptbn2, Morf4l2,
Atp6v1f, Ctbp2, Nfe2l1, Xpo1, Paip1, Bbs10, Tia1, Nop10, Adh5, Slc22a17, Ccdc90b, Ap2a2, Pip5k1c, Arhgef17, Nbl1, Itpka, Ythdc1, Iqsec2, Mapk1ip1l, Plpp1, Acap2, Smchd1, C2cd2l, Mapk8ip2, Fam89b,
Dda1, Abcd3, Sptlc1, Gna11, Cdc34, Hdac5, Spast, Sec23b, Mir3064, Mta1, Slit2, Thtpa, Ripor1, Ctsd, Cast, Ralgps2, Aimp1, Pcsk2, Ap2m1, Usp19, Rara, Nhlrc2, Hibch, Plekho1, Pdxk,
Vps4b, Cacnb3, Kcnk3, Napa, Necab2, Lsm5, Ppfia1, Ldoc1, Psmf1, Kat5, Btaf1, Tln2, Ap2s1, Pls3, Ap3b2, Pkm, Bcl7b, Hs3st2, Fcf1, Baiap2, Hat1, Gpr137, Arf1, Prpf39, Rtn2,
Fubp3, Sav1, Ahdc1, Atp13a2, Prnp, Dhx29, Slc25a22, Nudc, Kctd13, Osbpl1a, Efhd2, Dtx3, Gabbr1, Znhit6, Ecsit, Nol7, Ddn, Htt, Enpp4, Dpyd, Uros, Arfip2, Hspbp1, Usp1, Usp5,
Icam5, Rhot1, Scaf11, Zfpm2, Sbf1, Slc4a5, Ahctf1, Ankra2, Arhgap33, Cdk9, Eml1, Picalm, Cadm3, Hmgb2, Myg1, Ralgapa1, Nup160, Agrn, Gp1bb, Sptan1, Dctn1, Mboat7, Capns1, Ppp2cb, Rgs12,
Slc4a3, Rrp1b, Ccdc85b, Fxyd6, Tle5, Dmxl1, Washc4, Pdk2, Tfe3, Hpca, Lpcat4, Wdr45, Gga3, Lrrfip2, Calm1, Tspoap1, Vps13c, Pcdh7, Bclaf1, Smc3, Bcl2l2, Nemf, Tfam, Basp1, Thy1,
Atn1, Stum, Mapk3, Caly, Ktn1, Tvp23b, Ube4a, Strn4, Syn1, Palm, Cnot3, Blcap, Syngr1, Ptpa, Rasl10a, Pld3, Mlf2, Idh3g, Pcmtd2, Mrps18a, Nptxr, Asah1, Tcea2, Syp, Rap1gap,
Atg3, Asf1a, Adgrb2, Sema4f, Kif21b, Gpr153, Arid4b, Nrgn, Capn1, Ssr1, Rab11b, Slc17a7, Praf2, Bag6, Stam, Katnb1, Itm2b, Ephb6, Zdhhc17, Efna3, Ino80b, Plxna1, Mex3c, Mif, Camk2b,
Srp9, Ppp2r2b, Sncb, Ddrgk1, Ehbp1l1, Pcnx4, Schip1, Sncg, Appbp2, Slc25a11, Fam8a1, Aplp2, Mpped1, Trpc1, Ss18, Eif2ak3, Gap43, Agtpbp1, Greb1, Cpne6, St13, Mrps2, Pomp, R3hdm2, Cep350,
Calm2, Klf9, Sez6l2, Grina, Uty
